Gene list: GSE244072_10_v_7_tfeb_mouse
Species: Mus musculus (genes given as human orthologs)
Database: Harmonizome dataset RummaGEO Gene Perturbation Signatures
Description: ksp cre tsc2 ko kidney vehicle treated replicate mixed control vs ksp cre tsc2+tfeb dko replicate kidney mixed none (RummaGEO, )
Study: GSE244072
Link: https://rummageo.com/term-search?q=GSE244072
Set type: gene perturbation
Association: gene-gene perturbation associations by differential expression of genes across RNA-seq samples from NCBI GEO
Measurement: gene expression by RNA-seq

Increased expression (270):
ACADM TYSND1 ACSM1 DRD3 GCK DDAH1 NAP1L1 EIF4B MTERF4 SEC14L3 DDN TRIM7 GGT6 CCDC154 HEBP1 SAMD9L AQP2 MTRES1 ACE MCIDAS IDO2 TREH NOD1 ACY3 FAM107A
SLC22A2 HEMK1 PAPSS2 ACMSD TNXB NPRL2 SLC13A2 TMEM35B TAF12 FGFR3 NPY5R IRX3 RHOV PRRG1 PRXL2A C4orf33 GGT1 AFAP1L1 FADS3 SLC6A20 SLC3A1 CALB1 ACOX2 TTLL10 HHATL
TRIM60 HAAO KYAT3 SLC4A9 BCKDK ENPP1 TXNL4A FPGS INSRR TRABD2B CGREF1 OAT RALYL CD55 SLC17A3 PDLIM2 ECE1 MPST ANKZF1 PECR AFM FAM120B LRRTM2 ATP2B4 HGFAC
AGPAT1 BAG1 IFI44L ZNF768 NPHS1 CALCRL NEFL MLXIPL LMF1 MYOZ1 RAB11FIP1 HSD17B8 AHCY ECHDC3 SLC33A1 NAT9 HOXC10 DLX6 LDHD PROC PRLR FOXC2 EPS8L2 SWI5 PNPLA1
BPHL FMR1NB CLEC12B SLC27A2 GLTPD2 NMBR MBOAT2 SPAG4 C3orf80 CBR1 FAHD1 GLYCTK SLC22A7 FXYD4 PLA2G4F TOP1MT HIBADH CPS1 EHHADH PNPO PCYT2 CA4 SPICE1 VSTM2A ENPP3
NLRP6 GATA5 ANKRD24 PTPRO H2AC25 TREML2 TFB1M GGT5 ZG16 HAO2 BEND5 SUDS3 SMCO4 TPMT METTL26 COASY ANPEP GSTZ1 ST8SIA1 ATP2B2 ACY1 GCLM ASPG RPN1 DHRS11
FRS3 RHOF ROBO2 LRRC26 FAH ANGPT4 STARD10 UGT3A1 RTP3 CYP1A1 OCEL1 MYLK3 TDRD5 ADAM15 ANGPTL3 SHD RIDA MNMIP1 VARS2 QNG1 ACADSB ASPA H3C13 SLC13A3 CALML4
ADHFE1 FUZ CDC42EP3 LYZL6 GAMT ST6GALNAC2 SMIM10L1 GPR162 OXLD1 PLET1 ADTRP MFAP3L SCRG1 SCRN2 GHRL NAPRT CBFA2T3 ACSM5 PRDX5 IVD FLAD1 VNN1 HMX2 CYP51A1 RAPGEF3
METTL17 TMEM242 SLC22A8 DQX1 AIFM3 SLC26A4 NGEF B3GAT2 MTURN C19orf12 RDH16 WDR24 PDE4C GALR2 C10orf62 GABRR2 GGCT AKAP8L BAIAP2L1 ESRP2 SLC67A1 HDHD5 ATPSCKMT CYB5A GGCX
MCCC2 DLEC1 CHADL PHB1 NHERF2 MTG2 PEX6 SLC25A37 NPR2 BKGD ASB9 SYNPO2 ADGRG4 IFT70B EBP AQP3 SUPT3H SLC16A4 CTH ERP44 KHK SHROOM1 NDUFA9 GCDH RHPN1
MRPL38 F9 MYOM2 PODXL TTC36 AASDH KMO CFAP69 NKX3-1 TMBIM6 ASPDH ENTPD5 ITGA2B SCGB1C1 DALRD3 ABHD14B MPV17L SUSD2 EGF PXMP2

Decreased expression (287):
SERINC5 IFT46 MAGED2 PAK1IP1 EIF4A1 WWTR1 LONRF3 TCEAL8 RESF1 OSBPL10 MMS22L BZW1 CSTB AP1AR TMEM52 HSDL1 HDAC4 GOLGA1 NEDD8 PFKP TMEM165 PLIN3 CARHSP1 SPP1 TFCP2L1
FGFR2 AEBP1 SLC20A1 TBCD DDX21 DIRAS2 TTPA RCN1 NRAS USP22 ZFYVE27 MORC3 CDK17 MARVELD2 PTP4A3 ANG DEFB123 NR4A1 RNH1 LIMA1 PRDX2 CEP76 FDPS CCDC126 ZNF507
RALA MAP4 SLC30A7 RCAN3 DOCK7 PAFAH1B2 DPF2 CPLANE1 GAREM1 UBE2E2 MAP3K3 SETX SLC7A4 RILPL2 STK11IP TRIM35 PPP1R14B ST6GAL1 TAF2 TTC13 ZBTB35 ADCY5 TES DLG5 CNOT6
ZNF184 TAOK3 CPEB2 TNPO2 COL4A2 SIAH3 VPS26C TRUB2 RAD54L2 LRRC20 TDG ZBTB47 SLC49A4 SYNCRIP MEX3D CTSD FAM110B SCARB2 DHX32 ZFAND2A SDCBP SPTLC2 RCAN2 RALB XXYLT1
TLE3 GOLM1 TESK2 FAM221A MCPH1 SERPINB2 ZXDC TMEM43 SLC38A2 DKK3 FOXI1 APEX1 C1QL3 CHD4 NACC1 DMRT2 SLC35G1 ADGRF5 RAB27A FBXO32 XRN2 MIGA1 FAM13C TTC39B PURB
WDSUB1 GUSB L3MBTL4 TCF12 DMXL2 PLSCR3 SMC5 CCBE1 RIPOR1 CTTN ATP6V0C SUSD1 DPP3 DGCR8 ARRDC4 UAP1L1 GOLT1B C19orf25 CDKN1A NUP93 CALU UBE2G2 WDR77 GPIHBP1 ZDHHC23
GDF15 RABGAP1 DNAI3 STAT3 SAMD4B COLEC10 ARL4A TBCA GIPC2 PLXNA1 CYB5R2 RHOU SOX4 ALDH1L2 DVL3 QSOX1 TCEAL9 SEC61A1 TRIM33 EVI5L PSMA3 MTCH1 LPP RAB11FIP2 SLC15A4
KIF3B SRC EPB41L2 ZBTB33 PHF13 GPR161 WWOX SOAT1 SLC18A1 ACTR1A GPALPP1 TMEM151B CHAF1B CDC42EP4 CDK6 SLC6A6 HS2ST1 GNA13 MAPKAPK2 CRCT1 CUEDC2 TUT7 TGFB2 ASB11 OSTM1
CDC42SE1 ITGA6 STX12 ARNT2 ANKRD11 BTG3 TMOD1 ZDHHC2 WEE1 TMEM9 QSER1 HNRNPK ATP6V1G3 PAMR1 DHX9 KLF6 MASP1 CCND1 MLPH REV3L RBBP7 ZNF236 ZNF827 GALNT13 DDIT4
RMP64 PRDM4 CCN2 NEURL1B CDC27 PLCH1 VPS37C TMEM121 TSNAX ATOX1 APLF PTRHD1 S100A13 MGAT4B RASA1 FZD6 BROX DNAJC5 TMEM63A FRMPD4 OLFM1 ZNF516 MAP4K4 RNF38 HPGDS
KIAA1671 PSMD8 PAPLN SLC16A7 TBL3 DPYSL3 LSM6 TNRC6A PRICKLE2 MEF2D NUMBL RUSC1 ARID5B CEMIP PARD6B GNAZ TNFRSF12A BEX2 MBTPS2 TIFA PRSS16 PLAGL1 ZNF518B SCN1B C10orf90
ZNF346 BHLHE41 NR2C2 POLK UGCG CERK CLN6 PCK2 CELF1 LAMC1 SHROOM2 CCSAP
